fulvestrant-6997
Homo sapiens, Harmonizome dataset CMAP Signatures of Differentially Expressed Genes for Small Molecules

Set type: small molecule perturbation
Association: gene-small molecule associations by differential expression of gene following small molecule perturbation
Measurement: gene expression by microarray

Increased expression (98):
- AFAP1 (actin filament associated protein 1)
- AHI1 (Abelson helper integration site 1)
- AKR1B10 (aldo-keto reductase family 1 member B10)
- ALOX5AP (arachidonate 5-lipoxygenase activating protein)
- APOLD1 (apolipoprotein L domain containing 1)
- APOM (apolipoprotein M)
- BGN (biglycan)
- BTG2 (BTG anti-proliferation factor 2)
- C19orf73 (chromosome 19 open reading frame 73)
- CAPN9 (calpain 9)
- CCDC71 (coiled-coil domain containing 71)
- CCDC93 (CCC complex scaffolding subunit CCDC93)
- CCNG2 (cyclin G2)
- CCP110 (centriolar coiled-coil protein 110)
- CLCA1 (chloride channel accessory 1)
- COL1A1 (collagen type I alpha 1 chain)
- COL8A1 (collagen type VIII alpha 1 chain)
- DLG5 (discs large MAGUK scaffold protein 5)
- DRD1 (dopamine receptor D1)
- DZANK1 (double zinc ribbon and ankyrin repeat domains 1)
- EDNRA (endothelin receptor type A)
- EDNRB (endothelin receptor type B)
- EFEMP2 (EGF-like fibulin extracellular matrix protein 2)
- EFNA1 (ephrin A1)
- EXTL3 (exostosin like glycosyltransferase 3)
- FADS3 (fatty acid desaturase 3)
- FAM53B (family with sequence similarity 53 member B)
- FBXL8 (F-box and leucine rich repeat protein 8)
- FER (FER tyrosine kinase)
- FER1L4 (fer-1 like family member 4 (pseudogene))
- FLT4 (fms related receptor tyrosine kinase 4)
- GK (glycerol kinase)
- GOSR2 (golgi SNAP receptor complex member 2)
- GPR137 (G protein-coupled receptor 137)
- H2AC13 (H2A clustered histone 13)
- HAND1 (heart and neural crest derivatives expressed 1)
- HLA-E (major histocompatibility complex, class I, E)
- ID1 (inhibitor of DNA binding 1)
- ID2 (inhibitor of DNA binding 2)
- IDS (iduronate 2-sulfatase)
- IL1R1 (interleukin 1 receptor type 1)
- JMJD6 (jumonji domain containing 6, arginine demethylase and lysine hydroxylase)
- KCNAB1 (potassium voltage-gated channel subfamily A regulatory beta subunit 1)
- KLHL22 (kelch like family member 22)
- KRT83 (keratin 83)
- LRCH4 (leucine rich repeats and calponin homology domain containing 4)
- LYN (LYN proto-oncogene, Src family tyrosine kinase)
- MED12 (mediator complex subunit 12)
- MED6 (mediator complex subunit 6)
- MTM1 (myotubularin 1)
- NCOA2 (nuclear receptor coactivator 2)
- NDRG2 (NDRG family member 2)
- NEBL (nebulette)
- NIPAL2 (NIPA like domain containing 2)
- NUMA1 (nuclear mitotic apparatus protein 1)
- ONECUT2 (one cut homeobox 2)
- PAQR6 (progestin and adipoQ receptor family member 6)
- PCDH9 (protocadherin 9)
- PDE4C (phosphodiesterase 4C)
- PHC3 (polyhomeotic homolog 3)
- PLCB3 (phospholipase C beta 3)
- PLG (plasminogen)
- PLIN2 (perilipin 2)
- PLN (phospholamban)
- PRR4 (proline rich 4)
- PRRG2 (proline rich and Gla domain 2)
- QKI (QKI, KH domain containing RNA binding)
- RAB33B (RAB33B, member RAS oncogene family)
- RBM19 (RNA binding motif protein 19)
- RCN3 (reticulocalbin 3)
- RETREG1 (reticulophagy regulator 1)
- RGS2 (regulator of G protein signaling 2)
- RIN2 (Ras and Rab interactor 2)
- RND2 (Rho family GTPase 2)
- RRBP1 (ribosome binding protein 1)
- RTEL1 (regulator of telomere elongation helicase 1)
- S100A7 (S100 calcium binding protein A7)
- S100A8 (S100 calcium binding protein A8)
- S100A9 (S100 calcium binding protein A9)
- SCN10A (sodium voltage-gated channel alpha subunit 10)
- SH2B1 (SH2B adaptor protein 1)
- SIVA1 (SIVA1 apoptosis inducing factor)
- SNED1 (sushi, nidogen and EGF like domains 1)
- SOX2 (SRY-box transcription factor 2)
- SPAG8 (sperm associated antigen 8)
- SSPN (sarcospan)
- TACC1 (transforming acidic coiled-coil containing protein 1)
- TMEM63A (transmembrane protein 63A)
- TNFAIP1 (TNF alpha induced protein 1)
- TNFRSF11B (TNF receptor superfamily member 11b)
- TNFRSF25 (TNF receptor superfamily member 25)
- TNK1 (tyrosine kinase non receptor 1)
- TPM1 (tropomyosin 1)
- VPS26C (VPS26 endosomal protein sorting factor C)
- WSCD1 (WSC domain sialate O sulfotransferase 1)
- XPNPEP3 (X-prolyl aminopeptidase 3)
- ZNF419 (zinc finger protein 419)
- ZNF606 (zinc finger protein 606)

Decreased expression (99):
- DRC8 (dynein regulatory complex subunit 8)
- INAVA (innate immunity activator)
- TRPM4 (transient receptor potential cation channel subfamily M member 4)
- GJA1 (gap junction protein alpha 1)
- MSX1 (msh homeobox 1)
- SLC38A12 (solute carrier family 38 member 12)
- AEN (apoptosis enhancing nuclease)
- KMT5A (lysine methyltransferase 5A)
- CACNG4 (calcium voltage-gated channel auxiliary subunit gamma 4)
- TTC4 (tetratricopeptide repeat domain 4)
- SMAD7 (SMAD family member 7)
- KLHL21 (kelch like family member 21)
- MYBL1 (MYB proto-oncogene like 1)
- ZNF350 (zinc finger protein 350)
- GRWD1 (glutamate rich WD repeat containing 1)
- UNC119 (unc-119 lipid binding chaperone)
- SIAH2 (siah E3 ubiquitin protein ligase 2)
- REPS2 (RALBP1 associated Eps domain containing 2)
- POLH (DNA polymerase eta)
- FMO4 (flavin containing dimethylaniline monoxygenase 4)
- CISH (cytokine inducible SH2 containing protein)
- KIF16B (kinesin family member 16B)
- TIPARP (TCDD inducible poly(ADP-ribose) polymerase)
- MBTD1 (mbt domain containing 1)
- LOC100272216
- HAUS6 (HAUS augmin like complex subunit 6)
- CEBPZ (CCAAT enhancer binding protein zeta)
- YEATS2 (YEATS domain containing 2)
- PSTPIP2 (proline-serine-threonine phosphatase interacting protein 2)
- FRS2 (fibroblast growth factor receptor substrate 2)
- ATAD3A (ATPase family AAA domain containing 3A)
- WDR62 (WD repeat domain 62)
- STC2 (stanniocalcin 2)
- USP18 (ubiquitin specific peptidase 18)
- NPY5R (neuropeptide Y receptor Y5)
- IFT140 (intraflagellar transport 140)
- COQ8A (coenzyme Q8A)
- KLF3 (KLF transcription factor 3)
- FHL2 (four and a half LIM domains 2)
- TSKU (tsukushi, small leucine rich proteoglycan)
- IGSF1 (immunoglobulin superfamily member 1)
- IER3 (immediate early response 3)
- OXR1 (oxidation resistance 1)
- P3H1 (prolyl 3-hydroxylase 1)
- CHST11 (carbohydrate sulfotransferase 11)
- EXTL2 (exostosin like glycosyltransferase 2)
- CDK3 (cyclin dependent kinase 3)
- ZFP30 (ZFP30 zinc finger protein)
- PUS1 (pseudouridine synthase 1)
- RAI14 (retinoic acid induced 14)
- PACS1 (phosphofurin acidic cluster sorting protein 1)
- NPY1R (neuropeptide Y receptor Y1)
- ATF3 (activating transcription factor 3)
- CUEDC1 (CUE domain containing 1)
- MUM1
- ITGA2 (integrin subunit alpha 2)
- CLSPN (claspin)
- CA11 (carbonic anhydrase 11 (inactive))
- TEDC2 (tubulin epsilon and delta complex 2)
- SPRYD7 (SPRY domain containing 7)
- NBEAL2 (neurobeachin like 2)
- PFKFB3 (6-phosphofructo-2-kinase/fructose-2,6-biphosphatase 3)
- NALF2 (NALCN channel auxiliary factor 2)
- PGP (phosphoglycolate phosphatase)
- MYC (MYC proto-oncogene, bHLH transcription factor)
- RAPGEFL1 (Rap guanine nucleotide exchange factor like 1)
- BPHL (biphenyl hydrolase like)
- PPRC1 (PPARG related coactivator 1)
- MRNIP (MRN complex interacting protein)
- GNE (glucosamine (UDP-N-acetyl)-2-epimerase/N-acetylmannosamine kinase)
- FOSL1 (FOS like 1, AP-1 transcription factor subunit)
- CDR2L (cerebellar degeneration related protein 2 like)
- CXCL12 (C-X-C motif chemokine ligand 12)
- KRT8P12 (keratin 8 pseudogene 12)
- PALS2 (protein associated with LIN7 2, MAGUK p55 family member)
- SLC8B1 (solute carrier family 8 member B1)
- NES (nestin)
- RRS1 (regulator of ribosome synthesis 1)
- CHAC1 (ChaC glutathione specific gamma-glutamylcyclotransferase 1)
- ANKZF1 (ankyrin repeat and zinc finger peptidyl tRNA hydrolase 1)
- EGR3 (early growth response 3)
- CHKB (choline kinase beta)
- DUSP5 (dual specificity phosphatase 5)
- ADGRA3 (adhesion G protein-coupled receptor A3)
- CBFA2T3 (CBFA2/RUNX1 partner transcriptional co-repressor 3)
- SLC6A14 (solute carrier family 6 member 14)
- ADAP2 (ArfGAP with dual PH domains 2)
- ZNF592 (zinc finger protein 592)
- FAAP100 (FA core complex associated protein 100)
- ZNF211 (zinc finger protein 211)
- RASGRP1 (RAS guanyl releasing protein 1)
- EEIG1 (estrogen-induced osteoclastogenesis regulator 1)
- ZNF219 (zinc finger protein 219)
- LZTR1 (leucine zipper like post translational regulator 1)
- NEK11 (NIMA related kinase 11)
- CEBPA (CCAAT enhancer binding protein alpha)
- IGFBP4 (insulin like growth factor binding protein 4)
- URB2 (URB2 ribosome biogenesis homolog)
- HSPB8 (heat shock protein family B (small) member 8)
